Gene set: K784-3188
Species: Homo sapiens
Database: Enrichr library LINCS L1000 Chem Pert Consensus Sigs
Set type: genes differentially expressed after treatment with a drug or compound
Resource: https://maayanlab.cloud/sigcom-lincs/#/Download

Up-regulated or higher (244):
ABCB6, ABCC1, ABCG2, ABHD3, ABHD4, ADCY7, ADM, AGAP1, AHSA1, AKR1B10, AKR1C1, AKR1C2, AKR1C3, ALDH3A1, AMDHD2, AQP9, ARC, ARHGEF2, ARL4A, ASAP2, ASNS, ATF3, ATF4, ATP6V1C1, AVPI1,
BAG2, BAG3, BCAT1, BCL2L13, BMP7, BTG1, BTG3, C5AR1, CACYBP, CBR3, CBS, CCDC86, CD163, CDKN1A, CEBPB, CEBPG, CES1, CHAC1, CHORDC1, CLGN, CNOT3, COL6A2, COL9A2, COXFA4L2, CTH,
CTSB, CTSL, CXCL2, CXCL8, CYP1B1, DDIT3, DDIT4, DDX21, DENND1B, DNAJA1, DNAJB1, DNAJB2, DNAJB4, DNAJB9, DNAJC2, DNAJC6, DSG3, DSP, EMP1, ENO2, EPHX1, EYA2, FADS1, FGR, FKBP11,
FOS, FOSL1, FOSL2, FOXF2, FTH1, FTL, G6PD, GABARAPL1, GABPB1, GADD45A, GCLC, GCLM, GDF15, GLRX2, GLUL, GNAS, GPI, GPM6B, GPNMB, GTPBP2, HACD1, HERPUD1, HGS, HK2, HLA-DQA1,
HMOX1, HPCAL1, HSP90AA1, HSP90AB1, HSP90B1, HSPA1A, HSPA4L, HSPA5, HSPA6, HSPA8, HSPD1, HSPH1, HTATIP2, ID1, IER5, IFRD1, IGF1R, IL6, ISG20, JMJD6, JUN, JUND, KCMF1, KDM3A, KDM5D,
KEAP1, KLF2, KLF4, KRT14, KRT16, KRT17, KRT5, KRT6A, KRT6B, KYNU, LTBR, MAFB, MAFF, MAFG, MAGEA3, MAP1LC3B, MAPKAPK5, MBOAT7, ME1, MMP12, MMP3, MSLN, MSX1, MT1E, MT1F,
MT1G, MT1H, MT1M, MT1X, MTHFD2, MXI1, NAMPT, NDRG1, NECAP1, NETO2, NMRK1, NOTCH3, NQO1, NTRK2, NUPR1, ODC1, OSER1, OSGIN1, P4HA2, PCDH9, PDLIM4, PGD, PHGDH, PHLDA1, PI3,
PIEZO1, PIR, PKP1, PLAUR, PLIN2, PLOD2, PLPP3, PNKP, PPDPF, PPP1R15A, PTP4A1, PTX3, PUS7, RAB6A, RBMS1, RHOB, RNF13, RSRC2, RTN4, S100A10, S100A2, S100A7, SAT1, SCD, SEL1L3,
SERPINA3, SERPINH1, SERTAD2, SFN, SHC1, SLC2A1, SLC2A3, SLC36A1, SLC3A2, SLC48A1, SLC75A1, SLC7A1, SLC7A11, SLC7A5, SMAGP, SMOX, SNX13, SPRR3, SQSTM1, STC1, STC2, SULT1A1, TALDO1, TDP2, TGFA,
TGIF1, TKT, TLK2, TLR4, TMBIM1, TMEM268, TPBG, TRIB3, TSKU, TUBB6, TXN, TXNRD1, TYMP, UGDH, VEGFA, WBP2, XBP1, XPOT, ZFP36

Down-regulated or lower (248):
CEACAM1, RECK, SKAP2, RASSF2, COX7A1, ABCD3, ARL6IP5, PLAT, TESC, CCDC28B, BAD, SUV39H1, IRF8, F2R, TSPAN13, JPT1, FHL1, KRT7, TFPI2, NYNRIN, ARHGAP29, HLTF, SRPX, GAS1, MMD,
PEG10, C7, IFT57, SCNN1A, NPY1R, MGP, RFTN1, ZCCHC24, GATM, PDLIM3, FXYD2, LRRC17, ANXA3, GRB14, CLU, ALDH2, NISCH, TGFBR2, CORO1A, FBXO21, SORL1, GYPC, NR2F2, BCHE, AGR2,
POLR2L, AMIGO2, SMARCD3, NAT1, IFITM1, HMGCS2, LAMC1, PEG3, PBX1, DLGAP5, CPD, ZFPM2, TNFSF10, NPIPB3, ST6GALNAC5, APMAP, DPYSL3, TACSTD2, CDC42, TBC1D8, CTSH, SUB1, ADD3, TFF1, RGS13,
AREG, GJA1, TRAPPC4, ANXA6, PIP, TOP2A, MYB, ZBTB18, SALL2, COPS4, STMN1, SERPINE2, WASF1, HOXA5, QPCT, CCR7, TOX3, COL4A3, IFIT1, PIP4K2B, SEMA3A, MAGED1, LGR4, SOX4, NIPSNAP2,
KCNN2, PTCH1, ARMCX2, BCAT2, NHERF1, JAM3, PTGER3, HS3ST1, DEPTOR, SPON1, CCNA2, CDK1, ID4, PSME1, PLK1, DCTN3, PLN, LAMB1, SCGB1D2, PROM1, HOPX, CD200, DSE, RGS2, F5,
SCGB2A2, UGT2B28, ZBED2, AHR, LGALS3BP, B3GNT2, ARHGDIB, ADGRG6, SOSTDC1, COG2, KLK7, FBXO3, ALDH9A1, TSPAN12, BTBD3, NUP85, CHGB, MREG, MARCKSL1, BMI1, ARMCX1, RPA3, HOXC6, IFITM2, GAMT,
INPP5A, PDCD4, TCIM, CCNF, DNAJC12, NRP1, CRIP1, F2RL1, DCPH1, ABAT, ITM2A, RAB40B, CRYBG1, GSTM3, NT5DC2, RERE, HPGD, B4GAT1, MPC2, ADO, NNMT, PRKAR2B, DPYSL2, KRT23, CILP,
PEX11B, PLAAT4, SCP2, AGT, SGCE, KCTD12, WWTR1, DES, TUBA1A, FSTL1, CALD1, TLE4, PTGIS, AQP1, UGT2B15, SPARC, CST6, GALNT3, FILIP1L, ZBED5, ACSF2, CYP3A5, CTSC, RBM47, CRIP2,
TSPAN5, CROT, NEDD9, ARHGEF3, GNG11, SEC23A, HOXA10, FASTKD3, LGALS1, MYRF, CAPZA2, LIPA, TNNT1, SLC3A1, NR2F1, MN1, FBLN5, CLIC3, PLAAT3, SCEL, RAB11FIP1, KIF20A, TARDBP, HMG20B, CAMK2N1,
PCNA, HES1, RBPMS, CITED2, UQCR10, PTPN13, COLEC11, EREG, NPY, SERPINB9, ID2, TCF21, IL33, TKTL1, ALCAM, IFITM3, GUCY1A1, STUB1, APOD, ZNF185, DAPK1, FBXO5, TYRP1
